Organism: Homo sapiens
Source: DSigDB
Evidence: expression signature from Connectivity Map microarrays

Down in MCF7 cells (10):
- EIF4B (eukaryotic translation initiation factor 4B)
- PRRC2C (proline rich coiled-coil 2C)
- RPL14 (ribosomal protein L14)
- RPL37A (ribosomal protein L37a)
- RPS11 (ribosomal protein S11)
- SNRPE (small nuclear ribonucleoprotein polypeptide E)
- TUBA4A (tubulin alpha 4a)
- TUBB (tubulin beta class I)
- TUBB3 (tubulin beta 3 class III)
- TUBB4B (tubulin beta 4B class IVb)

Up in MCF7 cells (15):
APP, ARHGAP29, CRISPLD2, DUSP4, EIF4A1, GDF15, JUN, LDLR, LPIN1, MGLL, SAMD4A, SNORA48, SNORA67, SNORD10, TRAM2

Down in PC3 cells (17):
- HEY1 (hes related family bHLH transcription factor with YRPW motif 1)
- TUBA3C (tubulin alpha 3c)
- TUBA4A (tubulin alpha 4a)
- TUBB3 (tubulin beta 3 class III)
- F2RL1 (F2R like trypsin receptor 1)
- TUBA1A (tubulin alpha 1a)
- TUBA3D (tubulin alpha 3d)
- TUBA1C (tubulin alpha 1c)
- IL1B (interleukin 1 beta)
- ITGA6 (integrin subunit alpha 6)
- TUBB (tubulin beta class I)
- TUBB2A (tubulin beta 2A class IIa)
- VAMP3 (vesicle associated membrane protein 3)
- TUBB4B (tubulin beta 4B class IVb)
- MAP2K6 (mitogen-activated protein kinase kinase 6)
- RET (ret proto-oncogene)
- TUBA1B (tubulin alpha 1b)

Up in PC3 cells (14):
ADARB1, AMOTL2, CCN1, CCN2, DUSP1, HIC2, KRT34, LOC100653049, PDE1C, SERPINE1, SNAPC1, TGFB2, TUFT1, UGCG

Compound: vinblastine
